Organism: Homo sapiens
Source: Harmonizome dataset Tahoe Therapeutics Tahoe 100M Perturbation Atlas
Set type: drug perturbation
Association: gene-drug perturbation associations by differential expression of gene following drug perturbation
Measurement: gene expression by RNA-seq

Increased expression (100):
- FN1 (fibronectin 1)
- AKAP12 (A-kinase anchoring protein 12)
- FTH1 (ferritin heavy chain 1)
- EEF1G (eukaryotic translation elongation factor 1 gamma)
- PGK1 (phosphoglycerate kinase 1)
- LDHA (lactate dehydrogenase A)
- NDRG1 (N-myc downstream regulated 1)
- COL6A3 (collagen type VI alpha 3 chain)
- TGFBI (transforming growth factor beta induced)
- SERPINE1 (serpin family E member 1)
- NAV2 (neuron navigator 2)
- MYH9 (myosin heavy chain 9)
- TANC2 (tetratricopeptide repeat, ankyrin repeat and coiled-coil containing 2)
- GBE1 (1,4-alpha-glucan branching enzyme 1)
- EEF2 (eukaryotic translation elongation factor 2)
- BNIP3 (BCL2 interacting protein 3)
- HMGA2 (high mobility group AT-hook 2)
- PKM (pyruvate kinase M1/2)
- PLOD2 (procollagen-lysine,2-oxoglutarate 5-dioxygenase 2)
- FNDC3B (fibronectin type III domain containing 3B)
- VEGFA (vascular endothelial growth factor A)
- HIPK2 (homeodomain interacting protein kinase 2)
- FLNA (filamin A)
- STC1 (stanniocalcin 1)
- CCNL1 (cyclin L1)
- FLNB (filamin B)
- EFNA5 (ephrin A5)
- SPARC (secreted protein acidic and cysteine rich)
- TGM2 (transglutaminase 2)
- SFTPA2 (surfactant protein A2)
- APLP2 (amyloid beta precursor like protein 2)
- ITPR3 (inositol 1,4,5-trisphosphate receptor type 3)
- MAGI2 (membrane associated guanylate kinase, WW and PDZ domain containing 2)
- SEPTIN9 (septin 9)
- ABCA1 (ATP binding cassette subfamily A member 1)
- ITGA3 (integrin subunit alpha 3)
- CD44 (CD44 molecule (IN blood group))
- COL5A1 (collagen type V alpha 1 chain)
- P4HB (prolyl 4-hydroxylase subunit beta)
- ZMIZ1 (zinc finger MIZ-type containing 1)
- HIVEP2 (HIVEP zinc finger 2)
- AGAP1 (ArfGAP with GTPase domain, ankyrin repeat and PH domain 1)
- NAMPT (nicotinamide phosphoribosyltransferase)
- CITED2 (Cbp/p300 interacting transactivator with ED-rich tail 2)
- C3 (complement C3)
- MCL1 (MCL1 apoptosis regulator, BCL2 family member)
- HMGA1 (high mobility group AT-hook 1)
- PHF21A (PHD finger protein 21A)
- ATP2B4 (ATPase plasma membrane Ca2+ transporting 4)
- ZMYND8 (zinc finger MYND-type containing 8)
- FBXO32 (F-box protein 32)
- CD68 (CD68 molecule)
- ERO1A (endoplasmic reticulum oxidoreductase 1 alpha)
- PHLDA1 (pleckstrin homology like domain family A member 1)
- P4HA1 (prolyl 4-hydroxylase subunit alpha 1)
- PLIN2 (perilipin 2)
- PFKFB4 (6-phosphofructo-2-kinase/fructose-2,6-biphosphatase 4)
- TRIO (trio Rho guanine nucleotide exchange factor)
- ADM (adrenomedullin)
- TRAM2 (translocation associated membrane protein 2)
- EGFR (epidermal growth factor receptor)
- ARRDC3 (arrestin domain containing 3)
- CDK19 (cyclin dependent kinase 19)
- NAV1 (neuron navigator 1)
- VCAN (versican)
- ERRFI1 (ERBB receptor feedback inhibitor 1)
- FAM13A (family with sequence similarity 13 member A)
- ENO1 (enolase 1)
- EGLN1 (egl-9 family hypoxia inducible factor 1)
- PABPC1 (poly(A) binding protein cytoplasmic 1)
- MMP2 (matrix metallopeptidase 2)
- BRD2 (bromodomain containing 2)
- TBC1D8 (TBC1 domain family member 8)
- PDIA3 (protein disulfide isomerase family A member 3)
- TFPI (tissue factor pathway inhibitor)
- RBPJ (recombination signal binding protein for immunoglobulin kappa J region)
- YEATS2 (YEATS domain containing 2)
- LOXL2 (lysyl oxidase like 2)
- NFE2L1 (NFE2 like bZIP transcription factor 1)
- ESYT2 (extended synaptotagmin 2)
- ICAM1 (intercellular adhesion molecule 1)
- MYOF (myoferlin)
- PRICKLE2 (prickle planar cell polarity protein 2)
- UBA6 (ubiquitin like modifier activating enzyme 6)
- TNS3 (tensin 3)
- PPP1R18 (protein phosphatase 1 regulatory subunit 18)
- ASPH (aspartate beta-hydroxylase)
- KCNMA1 (potassium calcium-activated channel subfamily M alpha 1)
- ASAP1 (ArfGAP with SH3 domain, ankyrin repeat and PH domain 1)
- LOX (lysyl oxidase)
- PAG1 (phosphoprotein membrane anchor with glycosphingolipid microdomains 1)
- SPTBN1 (spectrin beta, non-erythrocytic 1)
- IMMP2L (inner mitochondrial membrane peptidase subunit 2)
- CD59 (CD59 molecule (CD59 blood group))
- C1D (C1D nuclear receptor corepressor)
- PTP4A1 (protein tyrosine phosphatase 4A1)
- NCOR2 (nuclear receptor corepressor 2)
- CTSA (cathepsin A)
- IGF2BP3 (insulin like growth factor 2 mRNA binding protein 3)
- NONO (non-POU domain containing octamer binding)

Decreased expression (100):
VIM, VCL, TMSB10, FRMD4A, DCBLD2, FTL, IER3, HSPA5, PTMA, RPS24, ITGB1, EXT1, BICC1, ZSWIM6, NPM1, AHNAK, EIF1, HSP90AB1, HSP90B1, TMSB4X, ARL6IP1, TPT1, PARP14, RIGI, KYNU,
NHS, PNRC1, RPL19, MT2A, MORF4L2, STAT1, RPS3, FRMD5, EDIL3, OGA, RPL32, PHLDB2, CADM1, NABP1, PALLD, NAP1L1, RPL12, KPNB1, RPL26, SBF2, HLA-B, ZFAND3, RPS12, SP100, RPS8,
CALD1, IFIT3, CLIC4, THBS1, QKI, RPL36A, ELL2, SEMA3A, RPL31, TXNRD1, RRBP1, PJA2, UBC, CASK, CANX, USP9X, EHBP1, NCKAP5, NCOA7, ACSL4, AFF4, GOLGA3, RPL34, MAP4, MAPK8,
RPL14, KDM3A, RPLP2, RTN4, GOLGB1, COL1A1, UBE2B, RPS27A, RPLP1, ANXA2, SERINC1, RABGEF1, RAP1B, SERINC3, ARFGAP3, HIF1A, NR3C1, TRIM55, SMURF2, SMAD2, RBM39, P4HA2, HNRNPH1, NF1, GNAS

Gene set: Medroxyprogesterone acetate_SNU-423
Medroxyprogesterone acetate perturbation in SNU-423 cell line (Tahoe Therapeutics)
